Gene set: Changes Caused Kras Mcf-10A GSE128388 2
Species: Homo sapiens
Database: Enrichr library RNAseq Automatic GEO Signatures Human
Study: GSE128388
Set type: genes differentially expressed between conditions of a GEO RNA-seq study

Up-regulated or higher (250):
A2ML1, ADAM19, AMOTL2, ANKRD27, ANPEP, ANTXR2, ANXA5, ARFGAP1, ARHGEF1, ARHGEF18, ARHGEF2, ARL4C, ATAD3A, B3GNT2, BCAR3, BCR, BHLHE40, BMAL1, BPNT1, CAP1, CARD10, CAVIN1, CCT2, CDC6, CDK6,
CDKN1A, CELF1, CGAS, CHTF18, CIP2A, CLIC1, CLTB, COL17A1, COL4A1, COL4A2, COPS3, CRKL, CTNNB1, DCBLD2, DDX23, DHRS3, DHX34, DNAJC3, DNAJC9, DPP9, DTL, DUSP4, DUSP7, DVL1, E2F7,
EFHD2, EFNB2, EMP1, ENC1, EPHA2, EPOP, ERF, EXT2, F3, FANCA, FAP, FAT1, FJX1, FOXM1, FPGS, FRMD6, FSCN1, GAK, GIPC1, GJB3, GJB5, GNA11, GPRC5A, GSDMC, GSR,
GYS1, H1-2, H1-4, H1-5, H2AC11, H2AC13, H2AC14, H2AC16, H2AC17, H2AC20, H2BC15, H2BC17, H2BC8, H3C10, H3C13, H3C14, H3C15, H3C2, H3C3, H3C7, H3C8, H4C11, H4C2, H4C3, H4C4,
H4C5, H4C8, HDAC7, HPS6, HS3ST3A1, HSF1, HSP90AB2P, HSPA1B, IL1A, INPP4B, IRAK1, IRF3, ITCH, JAG1, JUN, KIFC3, KIRREL1, KLK10, KLK7, KRT14, KRT5, KRT6B, LAMB3, LASP1, LCP1,
LDLR, LIG1, LIMA1, LLGL1, LMNA, LMNB1, LMNB2, LRATD2, LRRC45, LRRC8C, LTBP1, MAP3K6, MAP3K9, MAP4K4, MAP7D1, MBOAT2, MCM2, MMP14, MSN, MTRNR2L1, MTRNR2L10, MTRNR2L11, MTRNR2L4, MTRNR2L6, MVD,
MYBL2, NACC1, NAV3, NCAPD2, NCAPH2, NEMP2, NET1, NIBAN2, NOC2L, NOCT, NOL6, NRIP1, NRSN1, NUAK2, OGFR, P3H2, PCDH1, PGAM5, PHLDA1, PI3, PIM1, PITPNM1, PKD1P1, PKP3, PLEK2,
PLK2, PLLP, PLXNA1, PNKP, POLD1, PPIB, PPP1R37, PROSER2, PSMD13, PTGFRN, PTPRK, PVR, PYGB, RABL6, RANBP6, RANGAP1, RETSAT, RIMBP3C, RNF168, RP1-34B20.21, RP11-371A22.1, RPS6KA4, SACK1A, SACK1H, SBNO2,
SCAF1, SDF4, SEC23A, SEMA3C, SERPINB13, SERPINE2, SH2D3A, SH3TC2, SLC1A5, SLC2A1, SLC39A7, SLC52A2, SLC7A11, SOX4, SOX9, SPHK1, SREBF1, SRXN1, STK11, SYT8, TAGLN2, TCF19, TFPI2, TGFA, TGFBI,
TIMP3, TINAGL1, TMBIM1, TMOD3, TNFRSF10A, TOMM40, TONSL, TOR4A, TRIM28, TUBA1C, TUBA4A, TUBB, TUBB3, TXNDC5, TXNRD1, TYMP, U2AF2, UBA2, UHRF1, USF1, VASP, WDR62, WDR74, WNT9A, ZBED2

Down-regulated or lower (250):
ABCC3, ACOT13, ADAM32, ADIRF, ADTRP, AGBL5, ALDH1L2, AMZ2, ANAPC16, ANKRD18A, ANP32B, AP000769.1, APOBEC3C, ARRDC4, ASNS, ATIC, ATN1, ATOSA, ATP5IF1, ATP5MJ, ATP5PF, ATP6V0C, AUTS2, BICRAL, BLOC1S1,
BNIP3, BNIP3L, CAMK2D, CAPZB, CCDC124, CCNK, CD68, CFAP36, CHMP2A, CIBAR1, CLDN7, CMC1, CNOT6, COPS6, COX17, CST6, CTSD, CYFIP2, DALRD3, DDTL, DDX42, DECR1, EDF1, EGR1, EIF1,
EIF4EBP1, EIF5B, EPCAM, FADS3, FAM120B, FAM157A, FBXO25, FKBP1A, FNDC10, FTH1, FTL, FUS, GABARAP, GCLC, GNPAT, GOLGA8A, GOLGB1, GSS, HDDC2, HHLA1, HINT1, HLA-DQA1, HM13, HMGN3, HNRNPH3,
HNRNPUL2, HOMER1, HYPK, IFI27L2, IFITM3, KRT81, KRTCAP2, LCMT2, LDOC1, LLNLF-173C4.2, LRRK1, LSMEM2, LYRM1, MAP1B, MAP1LC3B, MAPDA, MCMDC2, MEA1, MIF4GD, MRFAP1L1, MRPL22, MRPS21, MRTFB, MT-ATP6, MT-CO1,
MT-CO2, MT-CYB, MT-ND1, MT-ND2, MT-ND3, MT-ND4, MT-ND4L, MT-ND5, MT-ND6, MTATP6P1, MTIF3, MTND2P28, MXI1, NAA60, NACA, NBPF14, NDRG1, NDUFA6, NDUFAF3, NDUFB10, NDUFS2, NEK9, NFIB, NFIC, NFIX,
NOB1, NPEPL1, NSUN5P2, NUDT17, NUPR1, OCIAD1, OLA1, OR7E38P, OSMR, PABPC1, PABPC1L, PAQR6, PCBD1, PCBP2, PCK2, PCSK5, PDCD4, PDK1, PEG10, PFN2, PGRMC2, PHGDH, PHKG1, PHLDA2, PHYKPL,
PIK3CB, PITPNB, PLBD2, PLCG2, PLD4, POM121C, PPDPF, PPIC, PRICKLE4, PROS1, PRR13, PRRC2C, PTPN18, PTPRE, PXDN, RAB11B, RAB13, RAB3D, RAB7A, RAB7B, RAD50, RAD9A, RBBP6, RERE, RNASEK-C17orf49,
RNF181, RP11-206L10.2, RP11-468E2.2, RP11-475C16.1, RPL17-C18orf32, RPL28, RPL36A, RPL36AL, RPP40, RPS17, RPS27L, RTL8A, S100A11, SEC63, SEMA3B, SH3BGRL3, SIAE, SLC44A3-AS1, SMDT1, SMG7, SMNDC1, SMOC1, SNAPC5, SNRPD1, SNRPN,
SNX1, SON, SORT1, SOX12, SPAG7, SPCS1, SPPL3, SRM, SRP14, SRRM2, STX16, SUZ12, TAF12, TAF15, TFAP2A, THAP3, THOC7, TKFC, TM2D1, TM7SF2, TMEM134, TMEM258, TOP1, TPD52, TPM2,
TPT1, TRAPPC1, TRMT112, TSTD1, TXNIP, UBE2B, UBXN11, UQCRQ, UXS1, VAPB, VPS26A, WBP2, WSB1, YLPM1, ZDHHC4, ZFC3H1, ZFP36L2, ZKSCAN8, ZMAT3, ZNF277, ZNF33A, ZNF37BP, ZNF493, ZNF706, ZP3
